# BRD-K60870698_-666_MCF7_6.0_h_10.0_um

Organism: Homo sapiens
Source: Harmonizome dataset LINCS L1000 CMAP Signatures of Differentially Expressed Genes for Small Molecules
Set type: small molecule perturbation
Association: gene-small molecule associations by differential expression of gene following small molecule perturbation
Measurement: gene expression by L1000 assay

Increased expression (108):
- TOB1 (transducer of ERBB2, 1)
- LOX (lysyl oxidase)
- P4HA2 (prolyl 4-hydroxylase subunit alpha 2)
- IER5 (immediate early response 5)
- DDIT4 (DNA damage inducible transcript 4)
- KLF10 (KLF transcription factor 10)
- DPYSL3 (dihydropyrimidinase like 3)
- ANKRD12 (ankyrin repeat domain 12)
- TSC22D3 (TSC22 domain family member 3)
- S100P (S100 calcium binding protein P)
- MAP1LC3B (microtubule associated protein 1 light chain 3 beta)
- 1060P11.3
- DPYSL2 (dihydropyrimidinase like 2)
- FOSL1 (FOS like 1, AP-1 transcription factor subunit)
- EAPP (E2F associated phosphoprotein)
- OSER1 (oxidative stress responsive serine rich 1)
- NPR3 (natriuretic peptide receptor 3)
- GADD45A (growth arrest and DNA damage inducible alpha)
- SLC2A3 (solute carrier family 2 member 3)
- PPP1R15A (protein phosphatase 1 regulatory subunit 15A)
- KDM3A (lysine demethylase 3A)
- MAP1B (microtubule associated protein 1B)
- MCL1 (MCL1 apoptosis regulator, BCL2 family member)
- TUFT1 (tuftelin 1)
- ID1 (inhibitor of DNA binding 1)
- NARF (nuclear prelamin A recognition factor)
- PLPP1 (phospholipid phosphatase 1)
- PTP4A1 (protein tyrosine phosphatase 4A1)
- PLTP (phospholipid transfer protein)
- AKR1B10 (aldo-keto reductase family 1 member B10)
- PNMA2 (PNMA family member 2)
- ENO2 (enolase 2)
- COMP (cartilage oligomeric matrix protein)
- ACKR3 (atypical chemokine receptor 3)
- PIR (pirin)
- HILPDA (hypoxia inducible lipid droplet associated)
- CES1 (carboxylesterase 1)
- NAMPT (nicotinamide phosphoribosyltransferase)
- ADM (adrenomedullin)
- SIK1 (salt inducible kinase 1)
- KDM5B (lysine demethylase 5B)
- FOSL2 (FOS like 2, AP-1 transcription factor subunit)
- JUN (Jun proto-oncogene, AP-1 transcription factor subunit)
- GADD45B (growth arrest and DNA damage inducible beta)
- GPX2 (glutathione peroxidase 2)
- PMAIP1 (phorbol-12-myristate-13-acetate-induced protein 1)
- ODC1 (ornithine decarboxylase 1)
- DUSP3 (dual specificity phosphatase 3)
- HSPA6 (heat shock protein family A (Hsp70) member 6)
- ALDOC (aldolase, fructose-bisphosphate C)
- ABHD4 (abhydrolase domain containing 4, N-acyl phospholipase B)
- NR4A1 (nuclear receptor subfamily 4 group A member 1)
- NMRK1 (nicotinamide riboside kinase 1)
- SLC16A3 (solute carrier family 16 member 3)
- DDIT3 (DNA damage inducible transcript 3)
- ID2 (inhibitor of DNA binding 2)
- RIOK3 (RIO kinase 3)
- MT1M (metallothionein 1M)
- TIPARP (TCDD inducible poly(ADP-ribose) polymerase)
- VEGFA (vascular endothelial growth factor A)
- MLF1 (myeloid leukemia factor 1)
- DNAJB4 (DnaJ heat shock protein family (Hsp40) member B4)
- AKR1B1 (aldo-keto reductase family 1 member B)
- CLIC5 (CLIC family member 5)
- AK4 (adenylate kinase 4)
- SLC7A11 (solute carrier family 7 member 11)
- GPI (glucose-6-phosphate isomerase)
- PDE4D (phosphodiesterase 4D)
- AKR1C3 (aldo-keto reductase family 1 member C3)
- CPA3 (carboxypeptidase A3)
- BHLHE40 (basic helix-loop-helix family member e40)
- IFRD1 (interferon related developmental regulator 1)
- CXCL8 (C-X-C motif chemokine ligand 8)
- AKR1C1 (aldo-keto reductase family 1 member C1)
- BTG3 (BTG anti-proliferation factor 3)
- HMGCS1 (3-hydroxy-3-methylglutaryl-CoA synthase 1)
- WSB1 (WD repeat and SOCS box containing 1)
- BNIP3 (BCL2 interacting protein 3)
- HMOX1 (heme oxygenase 1)
- P4HA1 (prolyl 4-hydroxylase subunit alpha 1)
- SPAG4 (sperm associated antigen 4)
- BNIP3L (BCL2 interacting protein 3 like)
- ATF3 (activating transcription factor 3)
- EGLN3 (egl-9 family hypoxia inducible factor 3)
- CHMP1B (charged multivesicular body protein 1B)
- TMEM47 (transmembrane protein 47)
- CLC (Charcot-Leyden crystal galectin)
- PGK1 (phosphoglycerate kinase 1)
- AKR1C2 (aldo-keto reductase family 1 member C2)
- PFKFB3 (6-phosphofructo-2-kinase/fructose-2,6-biphosphatase 3)
- RNMT (RNA guanine-7 methyltransferase)
- NFIL3 (nuclear factor, interleukin 3 regulated)
- ALDOA (aldolase, fructose-bisphosphate A)
- DNAJB1 (DnaJ heat shock protein family (Hsp40) member B1)
- HSPA1A (heat shock protein family A (Hsp70) member 1A)
- MPO (myeloperoxidase)
- NDRG1 (N-myc downstream regulated 1)
- TXNDC9 (thioredoxin domain containing 9)
- MSLN (mesothelin)
- SRGN (serglycin)
- TAGLN2 (transgelin 2)
- MT1X (metallothionein 1X)
- UCHL1 (ubiquitin C-terminal hydrolase L1)
- LAPTM4B (lysosomal protein transmembrane 4 beta)
- MAFF (MAF bZIP transcription factor F)
- SST (somatostatin)
- IL1R2 (interleukin 1 receptor type 2)
- ADIRF (adipogenesis regulatory factor)

Decreased expression (48):
- ABAT (4-aminobutyrate aminotransferase)
- ALDH1A2 (aldehyde dehydrogenase 1 family member A2)
- ATF5 (activating transcription factor 5)
- B3GNT1
- CA12 (carbonic anhydrase 12)
- CCNA2 (cyclin A2)
- CDC25A (cell division cycle 25A)
- CDK1 (cyclin dependent kinase 1)
- CENPA (centromere protein A)
- COL3A1 (collagen type III alpha 1 chain)
- CRABP2 (cellular retinoic acid binding protein 2)
- CRYBG1 (crystallin beta-gamma domain containing 1)
- CYP1B1 (cytochrome P450 family 1 subfamily B member 1)
- DLGAP5 (DLG associated protein 5)
- DLK1 (delta like non-canonical Notch ligand 1)
- ESR1 (estrogen receptor 1)
- GATA3 (GATA binding protein 3)
- GRB14 (growth factor receptor bound protein 14)
- GREB1 (growth regulating estrogen receptor binding 1)
- IL1RN (interleukin 1 receptor antagonist)
- KIF20A (kinesin family member 20A)
- KIF2C (kinesin family member 2C)
- KRT14 (keratin 14)
- LEF1 (lymphoid enhancer binding factor 1)
- MACF1 (microtubule actin crosslinking factor 1)
- MAPKAPK3 (MAPK activated protein kinase 3)
- MGP (matrix Gla protein)
- MLPH (melanophilin)
- MMP7 (matrix metallopeptidase 7)
- MMP9 (matrix metallopeptidase 9)
- MREG (melanoregulin)
- PDLIM5 (PDZ and LIM domain 5)
- PRAME (PRAME nuclear receptor transcriptional regulator)
- PTN (pleiotrophin)
- RBM47 (RNA binding motif protein 47)
- SERPINA3 (serpin family A member 3)
- SLC39A6 (solute carrier family 39 member 6)
- SUV39H1 (SUV39H1 histone lysine methyltransferase)
- TACSTD2 (tumor associated calcium signal transducer 2)
- TBC1D9 (TBC1 domain family member 9)
- TBC1D9B (TBC1 domain family member 9B)
- TFF1 (trefoil factor 1)
- TGFBR3 (transforming growth factor beta receptor 3)
- TLE1 (TLE family member 1, transcriptional corepressor)
- TNC (tenascin C)
- TOP2A (DNA topoisomerase II alpha)
- TPD52L1 (TPD52 like 1)
- TRPS1 (transcriptional repressor GATA binding 1)
